Gene set: CRCGN017_MCF10A.TP53.M_24H:J09
Species: Homo sapiens
Database: Harmonizome dataset Carcinogenome Chemical Perturbation Carcinogenicity Signatures
Description: oxytetracycline.hcl 11.09 um perturbation at 24 h in MCF10A.TP53.M (Carcinogenome)
Set type: small molecule perturbation
Association: gene-small molecule perturbation associations by differential expression of gene following small molecule perturbation
Measurement: gene expression by L1000 assay

Increased expression (12):
- SPAG4 (sperm associated antigen 4)
- WFS1 (wolframin ER transmembrane glycoprotein)
- KCTD5 (potassium channel tetramerization domain containing 5)
- LGMN (legumain)
- AGR2 (anterior gradient 2, protein disulphide isomerase family member)
- CDKN1B (cyclin dependent kinase inhibitor 1B)
- MKNK1 (MAPK interacting serine/threonine kinase 1)
- PMAIP1 (phorbol-12-myristate-13-acetate-induced protein 1)
- C2CD2 (C2 calcium dependent domain containing 2)
- APBB2 (amyloid beta precursor protein binding family B member 2)
- HBA1 (hemoglobin subunit alpha 1)
- INTS3 (integrator complex subunit 3)

Decreased expression (8):
STXBP2 BID HMG20B TUBB6 BASP1 IARS2 STAT1 ATG3
